Organism: Mus musculus
Source: Enrichr library Gene Perturbations from GEO
Set type: genes differentially expressed after knockdown, knockout, mutation or overexpression of the named gene
Resource: http://www.ncbi.nlm.nih.gov/geo/

Up-regulated or higher (228):
1200015M12Rik, 1200016E24RIK, 3930401B19Rik, 5830408B19Rik, Actb, Akap12, Amd1, Ankrd1, Ankrd50, Anp32b, Anxa8, Arl6ip5, Asns, Atf3, Atf4, BC094435, Bcar1, Bhlhe40, Bloc1s2, Brd2, Btg2, Bud31, C1qbp, Ccn1, Ccn2,
Ccnl1, Cct5, Cd44, Cdkn1a, Cebpb, Chac1, Chst1, Cnbp, Col4a1, Crip1, Csrnp1, Cstb, Ctdp1, Cxcl1, Ddit3, Ddx39a, Ddx3x, Dnaja1, Dnajb1, Dnajb4, Dusp1, Dusp4, Dusp5, Dusp6, E430024C06RIK,
Eef1a1, Egr1, Egr2, Egr3, Eif1, Eif2s2, Eif3c, Eif3j1, Eif4a1, Eif5, Eif5a, Eif6, Emp1, Enc1, Epha2, Ereg, Errfi1, F3, Fam107b, Flnc, Fos, Fosb, Fosl1, Fosl2, Fscn1,
Fst, Gadd45g, Gars1, Glrx5, Gm10709, Gm13363, Gm16374, Gm16409, Gm5526, Gm5805, Gm6788, Gnl3, H3f3b, Hacd1, Hars1, Hbegf, Hk2, Hmga1b, Hmga2, Hmox1, Hsd17b12, Hsp90aa1, Hsp90ab1, Hspa1a, Hspa1b,
Hspa5, Hspb1, Hspd1, Hsph1, Idi1, Ier2, Ier3, Ier5, Ifrd1, Impdh2, Itpripl2, Jun, Junb, Jund, Klf10, Klf4, Klf6, Kpnb1, Krt19, Lgals1, Lgals3, LOC100503055, LOC100504949, Lrrc59, Maff,
Mafk, Mak16, Malat1, Map2k3, Mat2a, Mcfd2, Mcl1, Mir100hg, Mir22hg, Mrto4, Msln, Mt1, Mt2, Mthfd2, Nars1, Ndufa1, Ndufa13, Nfil3, Nfkbiz, Nhp2, Nme2, Noct, Myc, Nop2, Nop56,
Nop58, Nr4a1, Olr1, Osgin1, Pakap, Pcdh19, Pcna, Pgk1, Phc2, Phf5a, Phlda1, Piezo1, Pim1, Pkp1, Plaur, Plk2, Pmepa1, Ppa1, Ppib, Ppp1r15a, Psat1, Ptgs2, Ptp4a1, Ranbp1, Rars1,
Rhob, Zfp36, Rpl14, Rpl17, Rpl17-ps10, Rpl23, Rpl23a, Rpl26, Rpl28, Rpl31-ps12, Rpl31-ps17, Rpl41, Rpl8, Rplp2, Rps26, Rps27rt, S100a16, S100a4, Sat1, Sdc4, Serpinb2, Serpine1, Sertad1, Sertad2, Sgk1,
Spp1, Skil, Slc2a1, Slc30a4, Slc3a2, Slc7a1, Slc7a5, Socs3, Socs5, Srm, Srsf5, Swi5, Tars1, Timm23, Timp1, Tinagl1, Tkt, Tnfaip3, Tnfrsf12a, Tpt1, Tsr1, Tuba4a, Tubb6, Ubb-ps, Ubc,
Uba52, Ugdh, Utp4

Down-regulated or lower (372):
Plin3, Sh3bgrl, MARC2, Lix1l, Man1a, Itgb5, Selenok, Coro1b, Txnip, Mindy2, Mid1ip1, Ltbp4, Rbp1, Fbxw17, Btf3, C1s1, Cat, Clec2d, Hipk3, Ctnnb1, Pde5a, Filip1l, Idh1, Nptn, Cox6c,
Surf1, Plod3, Rpn2, Cdh2, Id3, Ddx17, Dazap2, Oat, Vps28, Gask1b, 2210419D22Rik, Pmp22, Nbr1, Ppic, Rps6-ps4, C1ra, Atp6v0e, Slc48a1, Rnf181, Trappc6b, Rnf145, Ranbp9, Dpysl2, Tjp1, H3f5,
Gas6, Slc66a3, Oxct1, Gm19579, Nop10, Rab9, Nenf, Txndc12, Sumo2, Slc44a2, Paip2, Col1a1, Higd2a, Tmt1a, Fbln5, Wdr83os, Rnaset2b, Clk1, Hnrnpul1, Sulf1, Clta, Reep5, Psenen, Tprg1l, Ccni,
Ypel3, Atp5mk, Polr2m, Mettl9, Marcks, H2bc13, Sema3f, Gm4076, Mgp, Cd9, Smoc1, Antxr1, D030029J20Rik, Prelp, Tspan3, Pip4p2, Vps26c, Pamr1, Ywhae, Ndrg1, B2m, Selenop, Scand1, Eif4b, Cdh11,
Snai2, Smim14, Prkar1a, Mat2b, Itm2c, Parm1, Tmem106b, Ntan1, Akr1a1, Cyba, Rnase4, Adamts5, Rpl22, Fhl1, Cyb5a, Etfa, Gstt1, Ogn, Sptssa, Sdhc, Ube2e1, Naa38, Snx18, Ypel2, Nfe2l1,
Fstl1, Tanc1, Cdo1, Synpo, Chchd2, Ctbp1, Prmt2, Aldh3a1, Gxylt2, Pcbp2, Cpne1, Arhgef25, Pdlim2, Sfrp2, Rps2, Gnai2, Cd200, Tspan31, Vps26a, Gstm2, Mxra8, Zc2hc1a, Trappc2b, Oaz1-ps, Lxn,
Id1, Hexb, Snx3, Sesn1, Rnf44, Appl2, Cox7a2l, Naca, Gm11702, Rpl7, Cd55, Hnrnpa0, Fat1, Gab1, Scpep1, Gm6402, Hsd17b4, Tmem98, Eif4a2, Ifitm2, Tsen34, Atp5f1a, Foxc1, Flot1, Stmn1,
Gpc6, Rasl11a, Jpt1, Wdr6, Glyr1, Rere, Vegfd, Cavin3, Calhm5, Skp1, Pigp, Ugt1a10, Islr, Col4a5, Ik, 9630010G10Rik, Pkd2, C78339, Fzd2, Prdm6, Tcp11l2, 2310022B05Rik, Slc5a3, Reck, Dstn,
Spcs3, Cd164, 4921524J17Rik, Ndufb4, Myrf, Ubr5, Uqcrh, Svil, Pcdhga10, Ptgr1, Dync1i2, Tmt1a2, Homer3, Fzd1, Akap11, Atp6v1g1, Nkain4, Acadsb, Tmem50a, Tvp23b, Lamp1, Akr1c14, Mrps6, Btg1, Npr2,
Gpam, Atraid, Stx7, LOC100048884, Pxk, Bnc1, Vnn1, Rpl32, Aqp1, Cbx6, Cox7a2, Igfbp3, GM19558, Bmp4, Mrfap1, Sdhaf4, Vkorc1, Ap3s1, Ywhaq, Nudt4, Nrbp2, Myo18a, Ephx1, Rps7, Pafah2,
Paics, Itm2b, Gm8225, Ccng2, Laptm4a, Serpinb6b, Hsbp1, Pisd-ps3, Ndfip1, Lztr1, Acadm, Plpp1, Cd81, Fads1, Serinc1, Grina, Rcn2, Ehbp1, Neat1, Dennd5a, Rpl22l1, AI256396, Cdc42ep3, Cxcl12, Adamtsl3,
Myadm, Pcdhb17, Nek9, Perp, Scara3, Slc25a4, Atp1b3, Aco2, Lratd2, BC031181, Ank, Kpna2, Pdgfrb, Pltp, F2r, Papss1, Gm3150, Serpinb9, Bloc1s1, Dtx3, Pcmtd2, Igfbp2, Lamtor5, Calr, Pawr,
Arhgap35, Ddb1, Ddah2, Tmco1, Skap2, Ost4, Atp5pf, Lrrc58, Tmem45a, Psap, Mtch1, Atp6v1f, Polr2a, Tpp1, Fabp5, Sema3d, Krcc1, H3f3a, Omd, Ndufs2, Ube2h, Lrp1, Pnp, A130088B03Rik, Lum, Pisd-ps1,
Ifitm3, Cd24a, Psme1, Rasa3, Dek, Pfn2, Trappc2l, Ndufa6, Dctn6, Ccdc68, Il33, Atp6v1a, Serping1, Myh10, Gpx8, Gabarapl1, Gm10268, Tcl1b3, Crip2, Commd3, Glt8d1, Leprot, LHFP, Nme1, Rps19,
Cxcl15, Sema3c, LOC100503721, Pla2g4a, Bag3, Efemp1, Col14a1, Tmbim6, Pcbp1, Bicc1, Ndnf, Emb, Gpx4, Mgst1, Tmem176b, Angpt2, Cyp1b1, GM3601, Slc12a2, Tmem256, Oaz1

Gene list: Hey2 KO mouse GSE6526 sample 1511
Study: GSE6526
